ZGLP1
Homo sapiens, Enrichr library LINCS L1000 CRISPR KO Consensus Sigs

Set type: genes differentially expressed after knockdown, knockout, mutation or overexpression of the named gene
Resource: https://maayanlab.cloud/sigcom-lincs/#/Download

Up-regulated or higher (244):
BST2, LRRFIP1, EZR, SLC35F2, ACTN1, FTH1, FKBP1B, EPAS1, FOXD1, KDM6A, LY6E, DNAJA1, PLK2, MS4A6A, GDF15, UPP1, HAUS3, RHOB, BASP1, PROM1, CXCL10, CLEC3B, CAMK2N1, CTSD, OAS1,
RAMP1, MICAL1, ASS1, IRF7, DLC1, PGF, CALD1, PDE2A, CXCL9, GPX3, PPA1, IFIT1, LMO2, TBC1D9, MMD, PRKAR2B, ASPA, DEGS1, CDKN1A, AHR, ZBTB10, PHLDA2, PDE10A, MGRN1, PAX5,
CPM, ZNF586, ASAP2, FYB1, PFDN4, IFI44, TGM2, KRT7, RAB33A, NUAK1, DAAM2, CCN1, CRK, ELF4, SLC31A2, SYNGR3, SIDT2, CYB5R3, CSAD, TSC22D2, SNAI2, TNFSF10, PIK3CA, ACKR3, DUSP10,
ZCCHC2, IFIT2, PELO, CXCL13, SAMD4A, SLC30A1, RPS27L, ADGRF5, RBMS1, HSPB8, AMOTL2, SP110, SNAP29, EPS8, CITED2, GNAS, BRD4, GNA11, CXCL11, SCAF11, GLRX, PHACTR2, FN1, MYLIP, SOCS1,
DDA1, DNMT3A, UGCG, NXN, CHN2, ACTN4, IGF2R, MINK1, UCP2, TOX3, MX1, STS, PCDH17, GABRE, STOM, KLHL24, C2, ADGRG2, PPP1R16B, BEX1, CCL19, KRT19, ANXA4, ARL6IP5, TFPI2,
CCDC88A, PXDC1, BTG1, HMOX1, GALC, SAMSN1, DDT, FCGR2A, IFI44L, CTSH, ANXA3, PLEKHA5, ARHGEF18, MGLL, HSPA1A, SPON2, RNASE1, KIF2A, SMURF2, GCH1, UBE2W, RAB9A, GGCX, AMIGO2, SNX11,
NBPF10, BIK, CD55, PLD3, ARMCX3, SMAD7, CLGN, ATP6V1C1, RBL2, HSPA6, GUCY1A1, KDR, CTSA, NETO2, LAMP5, LAMB1, PTGER4, LPCAT1, GADD45A, PLAAT4, MYO1B, MAN1C1, ZNF281, TBC1D8, TCIM,
GNG11, IL6ST, RND1, PTK2, OAS3, VAMP8, ADIRF, RNF167, SYNJ1, TENT5A, NAIP, CNIH4, WASF1, MAP9, SLC20A1, LAMA5, RGS16, SPR, TOB1, SCD, SMPDL3A, MAFB, DUSP7, IFI27, PLAAT3,
ISG15, DDX3X, MNT, GPRC5A, CHP1, ABCG1, RSAD2, IGF2BP3, MID1IP1, DUSP5, TPST2, PRKCB, LIMCH1, RFTN1, XAF1, POU2AF1, LYRM2, IPO13, RABGAP1L, CEACAM6, HSPH1, ENC1, SOX4, CCNG2, IFIT3,
WASL, P2RX5, HIC2, ARHGAP29, PEG3, WSB1, FAM13A, IFI6, HLA-DPA1, UTP3, CCL8, SEC62, SIKE1, RFK, GEM, BIRC3, TRIB2, SHC1, MX2

Down-regulated or lower (247):
SIRT3, PRUNE2, CXCL5, ADAM28, TM9SF3, GABRP, EIF5A, SRPX, CALML5, EPN2, IMPDH2, FSD1, ANO10, TMEM38B, SLC4A4, PI3, PRR16, KIF5C, GPC3, AURKB, KIF20A, COX15, CDC20, TF, DYRK4,
CCNF, AKR1B10, AKR1C3, NTS, CDH2, MAMLD1, MMP3, FERMT1, PDZK1IP1, KRT15, ATP10B, BTNL8, BAALC, TPM2, CSGALNACT1, FOXC1, CHL1, PSMC3, SELENOP, LEPR, CHEK2, MAP7, SPRR3, SEH1L, ITIH2,
ALDH3B2, PDZRN3, ACP6, FABP7, PRKACA, DUOX2, FHL3, MAP2K5, HMGB2, USP7, RCAN1, NEBL, PCSK1, SERPINA3, SOSTDC1, CKAP4, SORBS1, ASF1B, EIF4EBP1, SLC1A1, GPD1L, PTPRN2, CHI3L1, IFRD2, GRIA2,
SERPINB5, CTNNB1, GAPDH, POSTN, FCER1A, NTRK2, EIF1AY, P3H2, NES, UQCRC1, IKBKE, LY6D, UGT2B28, SLC16A1, RCN1, VPS35, LTF, DLGAP5, SLC7A1, NEIL3, DSP, IFITM3, PDE4B, KRT13, ADGRE1,
PRKD1, MMP12, COL1A2, KRT6B, PTH2R, CD59, TRIP13, HMGCS2, PTPRZ1, DIRAS3, NDUFA9, STT3A, HBB, CCNA2, MYBL2, IGFBP6, IMPA2, GLOD4, RPS4Y1, DRC9, SPRR1B, KRT20, GMDS, PPIB, SCGB1D2,
WNT5A, CLDN8, LRIG1, CLIC4, OXTR, CASP2, VSNL1, SPRR2B, PKP1, BCLAF1, MIPEP, SPINK5, TUBB4B, LMNB1, RNASEH2A, KIF15, HYOU1, SOX10, COL6A3, PLP1, MYBPC1, CALML3, PSMD13, ABCB1, STX10,
NUCKS1, IFITM2, XYLT1, CKAP5, MB, MYH2, SPARC, NEK2, ECI2, ID4, VIM, SULF1, GRAMD1C, CALR, GSTT1, HAS2, CPA3, DPYSL3, GSAP, NAP1L4, PSIP1, S100A7, WNT5B, PACSIN3, GATM,
RASSF1, PADI2, TALDO1, TUBB3, SNRPB, STEAP1, NOD2, EREG, SLC26A2, BLM, MAP3K5, TYRP1, ZDHHC6, GPM6A, CEP55, KRT5, SEMA5A, FTO, THYN1, SPRR1A, SRR, PUF60, PARN, SV2A, LTA4H,
SERPINA1, ANG, NOVA1, STK32B, SRSF3, KRT14, HACL2, PDLIM3, GDI2, GLO1, BRINP3, FMO2, TNC, GLB1L2, SLC47A1, BIRC5, HPF1, KLHDC8A, HMBS, RRM1, SERPINE2, MBOAT2, ST14, LCT, GCA,
COL3A1, PMP2, SLC22A4, CDCA3, RAB11A, DCXR, FHL1, TNNC1, CLEC5A, MAP2K6, IL27RA, ZFP36L2, AGPAT5, ALCAM, NQO1, TIMP4, PRKDC, MED24, KRT6A, SULT1B1, DLK1, BCL11A
